BRD-K54332480
Homo sapiens, Harmonizome dataset LINCS L1000 CMAP Chemical Perturbation Consensus Signatures

Set type: small molecule perturbation
Association: gene-small molecule associations by differential expression of gene following small molecule perturbation
Measurement: gene expression by L1000 assay

Increased expression (229):
DLGAP5, CDK4, MYL9, TNK1, ALDH3B1, GSTM2, RPH3AL, DTX3, TADA3, PFN1, NAGLU, ALKBH4, TP53, GTF3C2, SUMO3, TMC6, ANK1, TNFSF12, FOXN1, ALG3, BDH1, CDC42EP2, ROBO3, APRT, RTL8C,
GSTM1, FBRS, VEGFB, BEX3, ROR1, TPCN1, TTLL12, MXRA8, BYSL, DGCR11, HDGF, ARL2, MUTYH, MLLT11, DOCK1, TNFRSF10C, UCP3, GRWD1, HTR1D, UAP1L1, VPS52, MPV17, RITA1, EIF3K, PIP4K2B,
GNG5, FHL3, TFAP4, TSR3, ARRB1, RNF220, PFAS, BACE2, MTCH1, GTF2IRD1, DXO, PFKM, MYH10, EIF4B, TNFRSF1A, SLC11A2, RIN1, URM1, FAM174C, TNFSF13, FBL, RFC2, MLST8, INTS3, RRP1B,
PODXL, KCNQ1DN, P3H3, ADGRE5, U2AF2, PDLIM4, TBC1D22A, LCT, METTL13, UROS, ZKSCAN3, BPY2, TGM2, CHST7, SLC39A4, TAPBPL, SARS2, SYNCRIP, NME4, FARSA, FLRT2, LRRN3, MYO7A, C8orf33, FRMD1,
MTHFD1, SSBP2, NAGPA, SLC37A1, NIPSNAP1, CENPB, PUS1, ALG12, ZNF276, TAF10, S100A3, PRDX2, MPG, NDUFA3, MECR, HIVEP3, CAD, GCNT1, DAZAP1, SLC6A6, KCNQ1, SLC25A37, FPGS, PGAP6, POLR3D,
CDC123, PDLIM1, CAMKMT, UBL4A, TSKU, WNT10B, BOK, GATD3, MILR1, SEPHS1, APEX1, SYNGR3, SLC52A2, HOOK2, RHAG, ENTPD2, BTBD2, HTRA2, UBAP2L, BRD3, HMGA2, CAPNS1, FAM86B1, DRG2, SLC37A4,
FNDC4, SLC14A2, FAM124B, BCL2L11, HSPA1A, KLHDC3, TRIM16, SINHCAF, GPD1, NPAS1, RBM23, TIMM13, CHCHD3, OTOF, PSKH1, TOR4A, TZMP1, TNIP1, THOC6, UTP25, KCNQ3, CA11, ITGA3, NEUROD6, ACTR1B,
NINJ1, COMMD4, ANP32A, GDF11, HES1, DECR2, SNU13, TAF6, NABP2, GHSR, FGF6, ERGIC3, PRMT5, HMBS, ERBB2, FTSJ1, SDAD1, RHOF, CSNK2A1, APEH, PPP1R14B, N4BP3, CDK16, RNF121, PORCN,
LDAH, ATP5MC2, SLITRK5, PRB1, B3GNT4, SIRAL2, DENND6B, CCL17, KPTN, USH1C, SSX3, BABAM2, VIL1, CNIH3, SYNJ2, HKDC1, AGPAT2, GABRR2, SNAPC4, JADE2, DCBLD2, MYO1C, COA7, ME3, PPP2CB,
ADD2, PNKP, SMYD5, BBLN

Decreased expression (226):
ZNF432, ITIH3, LRRC49, PIKFYVE, C6, KLK5, SNRK, USP16, RO60, SERPIND1, ITIH4, TAOK3, MED23, MFAP3L, NUP58, TMEM40, SEC24B, MIA3, FEM1C, KLKB1, SDS, ADH1A, CYP2C8, CRLF3, VTCN1,
KDM7A, CYP2J2, NCOA3, SHANK2, LECT2, CNOT6, TIMM17A, GFOD1, ETFDH, MORC3, ENDOU, BIRC2, SLC2A2, GARS1, MYCBP2, PHKA2, COL21A1, FAF2, CFHR2, ZNF562, SP4, RBM26, ZNF14, TLR3, RMC1,
CBR4, MARK3, ACTR6, CLOCK, IFT74, TAX1BP1, BRWD1, EXPH5, C6orf62, SYBU, EGLN3, ZSCAN9, AMBP, STK10, GGNBP2, RADX, TMEM41B, CACNA2D2, ROCK1, ZNF83, GOLGA8H, PSMD12, CUL3, TTC21B, SEPHS2,
PDCL, CYP2E1, FBXW7, SERPINB7, SEC62, ZNF654, APCS, SAR1A, CDS1, DKFZP586I1420, RBBP6, CCP110, GTF2H2B, YTHDF2, ALDH8A1, ANGPTL4, RMND5A, MACO1, RRN3, TSGA10, TCP11, PANX1, CAMSAP2, COL1A2, ZNF165,
STAM2, GPR17, ZNF271P, GAB1, SLC30A1, UBE2W, RB1CC1, ZNF136, CPB2, ANKRA2, ORM1, ABCD3, PHTF2, DAPP1, LARP7, ZCCHC10, C8G, RNF103, CA5B, TAF1D, ABCA5, CTR9, CELF1, TVP23B, FRY,
RNF139, KATNA1, CALCOCO2, RNF38, PANK3, SS18L1, CDC23, MTFR1, SERPINA3, RNF125, MTMR6, FARP2, TRIM52, AZGP1, C5, CCL8, MATCAP2, FBXO3, ANKRD12, NR2C1, SETX, AFF4, SIM2, CLUHP3, MICAL3,
OGA, AGXT, BCAS1, UGT2B4, NSUN6, RBM15, ITIH1, DENND1B, ANGPTL3, F9, COL3A1, YIPF6, RALGAPA1, DPYS, N4BP2L2, F8, TIMP1, CYP2C18, SLC6A1, SLC38A2, COQ10B, C4BPA, UBE4A, FAM169A, KNG1,
PAH, COPB1, HAO1, ZNF44, ZNF266, CWH43, SLCO1B1, INSR, ZNF3, CCDC15, PCGF3, CPT1A, HABP2, PATJ, ALB, TBC1D9, WBP4, SEL1L, AFM, NR1H4, CHCHD7, AGTR1, PDCD10, FZD10, DCP2,
RGP1, ZC3H11A, HECA, SEC24C, LRRC37A3, ZNF10, HTATSF1, CADM1, ENPEP, RNF6, GYS2, RELN, ZNF180, CYP4A11, GSTA4, ANKRD49, TMED5, TMEM183A, TMEM87A, KDSR, BPGM, PYROXD1, DNAJB14, SGCD, HNRNPA3,
BLTP1
